Organism: Homo sapiens
Source: Harmonizome dataset CMAP Signatures of Differentially Expressed Genes for Small Molecules
Set type: small molecule perturbation
Association: gene-small molecule associations by differential expression of gene following small molecule perturbation
Measurement: gene expression by microarray

Increased expression (100):
FBP1, INPP5K, CD59, NRP1, L3MBTL1, INHBA, NEK9, ALDH3A2, CUX1, PPIL2, TOX4, CDS2, STX7, CYP2E1, PWAR5, RNF126P1, STS, FLOT1, PARP16, SCGB2A2, ACTMAP, ANKFY1, ARHGAP1, PLCB3, PIP5K1A,
DOCK5, PDLIM7, MVK, VAC14, IL6R, FCER2, TULP3, SCARB2, EXOC7, SLC11A1, REST, ITPR2, ZNF696, ZNF609, CRYBG2, PKIG, MAPK8IP3, APBB2, KIAA0753, TEP1, CBLB, PEX1, EIF4G2, ATP10A, PCNX1,
GALK1, PTGER4, SPHK1, LGALS4, BMAL1, ADGRA2, SNX13, ARHGEF12, P2RX7, ATN1, SOX12, TPRA1, ZNF606, CMAHP, MLLT10, PHTF2, HLA-DOA, CSGALNACT1, PTGDR2, PEG3, SYDE1, GDF5, TUBA4B, ACAN, KRAS,
MTHFR, ZMYM5, PTPRN2, TMT1A, ELSPBP1, CXCR3, MYO1E, CTNS, DGCR11, SLC3A1, TMOD1, EHD1, DKK2, UTP14A, LILRB1, KANSL1L, H2BC4, IL3RA, KCNJ2, LSS, HSPA1L, CD180, AAGAB, NFKBIB, SLAMF7

Decreased expression (100):
MTERF4, TSC22D1, CLEC4E, CRIP1, NSD1, ARFGAP1, LTB, SLC38A12, ULK1, GMEB1, CTSD, IL4R, ECSIT, SEC31B, ERCC8, ZBED1, FASTKD5, RETN, FAAP100, PRDM13, CCZ1B, CD320, C11orf68, CCNJ, ARHGAP4,
PIK3C2B, CARD9, AEN, MCTP2, METTL8, LPAR6, C1QTNF3, GPR27, PFKFB3, ACYP2, ZNF580, CAPN15, ENO2, MREG, GORASP1, CHAC1, TRNAU1AP, HCFC2, FCGR2B, VPS4A, PIEZO1, ZNF318, STAG3L1, ERI3, NDUFAF7,
PAFAH1B2, TNFRSF12A, TBXAS1, CAMK1, CCDC88C, CDC37L1, C2CD2, CKB, ITGAX, RGS19, CLUH, CYP20A1, NSUN6, PDGFD, RCC1L, EFL1, PROS1, MAFB, DDX31, GNG7, LINS1, CORO7, COQ2, TUBA3C, RAB20,
FAM53B, CENPB, STEAP3, TMBIM1, HRAS, ZNF143, AOPEP, RRP1, UTP20, TERT, SPATA2L, MAST3, VANGL1, PNOC, SLC36A1, ZMAT3, MTG1, USB1, GTF3C5, KCTD15, SAMD9, DENND4C, ERO1B, FBXL7, ZDHHC18

Set: fluphenazine-1178
